Gene set: GSE172490_0_v_1_junb_mouse
Species: Mus musculus (genes given as human orthologs)
Database: Harmonizome dataset RummaGEO Gene Perturbation Signatures
Description: th0 wt strain c57bl/6 junbfl/fl polarizing condition naive cd4+ cells splenocytes vs th2 ko strain c57bl/6 junbfl/flcd4cre polarizing condition naive cd4+ cells splenocytes (RummaGEO, )
Study: GSE172490
Link: https://rummageo.com/term-search?q=GSE172490
Set type: gene perturbation
Association: gene-gene perturbation associations by differential expression of genes across RNA-seq samples from NCBI GEO
Measurement: gene expression by RNA-seq

Increased expression (177):
ABCC1, ABHD17C, ACAP1, ADAM10, AHCYL1, AIM2, AK2, AK3, ALPK2, AMPD2, AOPEP, APBA1, APOBR, APPL1, ARAP2, ARID3A, ARL1, ARL6IP4, ATP11A, BATF, BOD1, C3orf18, CACNA2D2, CACNG8, CALCRL,
CARD10, CASK, CCN4, CCR4, CCR8, CD48, CD81, CD83, CDC20, CDC25B, CDC26, CDC42BPA, CEP85L, CHN2, CISH, CKB, CNIH4, CNNM1, CPTP, CRABP2, CRTAP, CSF1, CTSK, CUL7, DLG3,
EDN1, EDN3, EFNA5, EIF4ENIF1, ELL2, EMILIN1, EML3, ENOX1, EPAS1, EPS15, EPS8, FBXO17, FBXO33, FGF2, FILIP1L, FNDC10, FNDC3A, GATA3, GFI1, GFI1B, GNPDA1, GPR183, GPRIN3, GSN, GUCY2C,
H3C13, HEMK1, HIGD1A, HILPDA, HLA-DMA, HNRNPC, HPDL, ID2, IGBP1, IL12A, IQSEC2, ITM2C, JAK2, KCNK5, KCNMB1, KCNQ4, KLF3, KLHDC2, KRAS, LRRC1, MALT1, MAPK12, MAPKAPK2, MARCHF10, MARCKS,
MBOAT1, MLLT3, MRPL1, MYBL2, NCOA3, NDFIP1, NDUFAF2, NOL7, NPAS2, NRROS, NUP107, P2RY1, PCNP, PDSS1, PENK, PEX3, PGS1, PIP5K1B, PLCB3, PMEPA1, POLE2, POLR3H, POMGNT2, PPP3CA, PRIM1,
PRNP, PRPS1, PSMB7, PSMC3IP, PTGIR, PTPRJ, RAD23B, RAF1, RAI14, RALGDS, RASD1, RBPJ, RCL1, RND3, RNF19B, RNF24, SARDH, SEMA4B, SIK2, SLC25A12, SLC2A6, SMPDL3B, SMYD5, SPX, SRP19,
SRSF9, STAP1, STAT5A, STAT5B, STRA6, SUB1, TAF1D, TANC2, TARBP2, TBC1D10A, TES, TET2, TGM2, THOP1, TIMM8B, TMED4, TMEM131L, TMEM43, TMIE, TMTC4, TPST1, TRIB1, UBLCP1, USP44, WDR26,
ZNF263, ZNF280B

Decreased expression (202):
GPR174, AKT3, R3HDM2, STK38L, CMTM6, SUCLG2, MAP4K4, ETV3, PDZD8, TSHZ2, TGFBR2, SYTL3, FOXP1, ARHGEF3, MGAT5, AEBP2, DIP2C, IL17F, LMNA, KLHL7, LSP1, GFOD1, XYLT1, TRPS1, SLC35B4,
RALGAPA1, PPIL6, ZNF608, SLC38A1, ARMCX2, STAMBPL1, PDLIM5, XKR6, ANGEL2, NPAS4, AREL1, LRIG1, CD27, EDARADD, FABP3, QSER1, VSIR, ARID4B, FAM3C, FLNA, ENDOU, C11orf16, DACT1, NR4A2, LRATD1,
GIT2, CD3E, NEK10, MADD, MAML2, GDPD3, SLC71A2, FOXK1, POU2AF3, JMJD1C, WNK1, RASGEF1B, GBF1, ERGIC1, TXK, ITGAL, ZC3H12D, HSPA4L, ADAM19, ADNP2, ANKRD50, MAP3K3, TRAF5, PRIMPOL, POU3F3,
PLEKHA1, ABR, IDO1, TTC39B, CSNK1G1, ACTN1, BCL11B, ARHGEF6, NR4A1, CCNY, PKP4, NFAM1, DCLK1, TMEM65, ATM, SRGAP3, CEP135, KAT6A, ESYT2, RFTN1, SRPK2, DMAC2, CPM, TNKS, SH3RF1,
ARHGAP30, PLCH1, TMEM154, MCU, TNFRSF19, RTL4, STIM1, LIPA, DUSP1, BTBD8, VIM, LBH, HACE1, CD74, GFRA1, IL18RAP, BBC3, CIMAP3, GPCPD1, XRN1, MACF1, MPC1L, COG5, POGZ, TUBB3,
ANGPTL2, PDHA1, CYP4X1, P3H4, MDFIC, NFAT5, SPIN4, CARD11, TCF7L2, TAPBPL, CLASP2, LRP10, VASP, RFK, SDC4, DPY19L3, SPTBN5, DEDD2, PHF21B, SEPTIN6, ITGB7, GNG4, MYH9, KIF1B, PIP5KL1,
EXOC6B, RGS2, DESI2, CD28, TET3, PTEN, PLCB2, ANKHD1, CLOCK, SPRY1, TMEM123, CRMP1, UBASH3B, SPATA13, GPATCH8, IPCEF1, ADD3, ACTG2, CASP7, SLC26A8, KREMEN1, DOCK2, CDC42EP3, GNPTAB, ARID1B,
INPP1, TNKS2, EVI2A, IGF2R, AKNA, RBL2, FYN, CTSO, COBLL1, MAP4, PTGDR, SETDB2, NEMP1, PRKG1, LYST, SPATA19, SESN3, CCR6, SYNJ2, CNIH3, DAP3, MICU2, CD3G, SLTM, TACR1,
STIM2, PERP
